# CPC018 MCF7 6H-rottlerin ncgc00025228-11-10.0

Organism: Homo sapiens
Source: Enrichr library LINCS L1000 Chem Pert
Set type: genes differentially expressed after treatment with a drug or compound
Resource: https://clue.io/

Up-regulated or higher (85):
- NPEPL1 (aminopeptidase like 1)
- PWP1 (PWP1 homolog, endonuclein)
- REEP4 (receptor accessory protein 4)
- ZNF821 (zinc finger protein 821)
- ZNF83 (zinc finger protein 83)
- OXA1L (OXA1L mitochondrial inner membrane insertase)
- NUDT21 (nudix hydrolase 21)
- CA14 (carbonic anhydrase 14)
- ERG28 (ergosterol biosynthesis 28 homolog)
- INHBE (inhibin subunit beta E)
- ADAMTS7 (ADAM metallopeptidase with thrombospondin type 1 motif 7)
- ZNF862 (zinc finger protein 862)
- WASHC3 (WASH complex subunit 3)
- IGF1R (insulin like growth factor 1 receptor)
- CCND2 (cyclin D2)
- ACTB (actin beta)
- AASS (aminoadipate-semialdehyde synthase)
- TLCD3A (TLC domain containing 3A)
- HTR5A (5-hydroxytryptamine receptor 5A)
- ZWINT (ZW10 interacting kinetochore protein)
- GAPDH (glyceraldehyde-3-phosphate dehydrogenase)
- COLGALT2 (collagen beta(1-O)galactosyltransferase 2)
- MARS1 (methionyl-tRNA synthetase 1)
- XK (X-linked Kx blood group antigen, Kell and VPS13A binding protein)
- FOXC2 (forkhead box C2)
- GPATCH1 (G-patch domain containing 1)
- CARMIL1 (capping protein regulator and myosin 1 linker 1)
- ENTREP3 (endosomal transmembrane epsin interactor 3)
- COPZ2 (coat protein complex I subunit zeta 2)
- NUCB2 (nucleobindin 2)
- CD33 (CD33 molecule)
- ABCA5 (ATP binding cassette subfamily A member 5)
- CLTB (clathrin light chain B)
- REEP5 (receptor accessory protein 5)
- GRIK1 (glutamate ionotropic receptor kainate type subunit 1)
- NPHP4 (nephrocystin 4)
- CYLD (CYLD lysine 63 deubiquitinase)
- ATRAID (all-trans retinoic acid induced differentiation factor)
- KCNH6 (potassium voltage-gated channel subfamily H member 6)
- UTP14A (UTP14A small subunit processome component)
- TBC1D1 (TBC1 domain family member 1)
- FOXM1 (forkhead box M1)
- L1CAM (L1 cell adhesion molecule)
- TAF4 (TATA-box binding protein associated factor 4)
- MTMR1 (myotubularin related protein 1)
- BNIP3 (BCL2 interacting protein 3)
- NR0B1 (nuclear receptor subfamily 0 group B member 1)
- CASP1 (caspase 1)
- VAPB (VAMP associated protein B and C)
- LMO4 (LIM domain only 4)
- CACNG5 (calcium voltage-gated channel auxiliary subunit gamma 5)
- GYS1 (glycogen synthase 1)
- HOMER2 (homer scaffold protein 2)
- APEH (acylaminoacyl-peptide hydrolase)
- CFAP68 (cilia and flagella associated protein 68)
- LOX (lysyl oxidase)
- CCL25 (C-C motif chemokine ligand 25)
- L1TD1 (LINE1 type transposase domain containing 1)
- ADH5 (alcohol dehydrogenase 5 (class III), chi polypeptide)
- APOC1 (apolipoprotein C1)
- CLEC16A (C-type lectin domain containing 16A)
- TRIM13 (tripartite motif containing 13)
- PTK2B (protein tyrosine kinase 2 beta)
- JPT2 (Jupiter microtubule associated homolog 2)
- ARIH1 (ariadne RBR E3 ubiquitin protein ligase 1)
- CHRNG (cholinergic receptor nicotinic gamma subunit)
- ARID4B (AT-rich interaction domain 4B)
- LOC100507009
- CACNG4 (calcium voltage-gated channel auxiliary subunit gamma 4)
- PDE4DIP (phosphodiesterase 4D interacting protein)
- PPFIBP2 (PPFIB scaffold protein 2)
- C5 (complement C5)
- TBPL1 (TATA-box binding protein like 1)
- ATXN10 (ataxin 10)
- MLEC (malectin)
- RREB1 (ras responsive element binding protein 1)
- ISYNA1 (inositol-3-phosphate synthase 1)
- SLC27A3 (solute carrier family 27 member 3)
- FBXL12 (F-box and leucine rich repeat protein 12)
- APRT (adenine phosphoribosyltransferase)
- SMNDC1 (survival motor neuron domain containing 1)
- ASRGL1 (asparaginase and isoaspartyl peptidase 1)
- NR0B2 (nuclear receptor subfamily 0 group B member 2)
- GUF1 (GTP binding elongation factor GUF1)
- ZKSCAN4 (zinc finger with KRAB and SCAN domains 4)

Down-regulated or lower (36):
- ABHD2 (abhydrolase domain containing 2, acylglycerol lipase)
- AJAP1 (adherens junctions associated protein 1)
- ALDH1B1 (aldehyde dehydrogenase 1 family member B1)
- ASAP3 (ArfGAP with SH3 domain, ankyrin repeat and PH domain 3)
- ASGR1 (asialoglycoprotein receptor 1)
- ATP6V0E1 (ATPase H+ transporting V0 subunit e1)
- CACNA1I (calcium voltage-gated channel subunit alpha1 I)
- CBLB (Cbl proto-oncogene B)
- CCND3 (cyclin D3)
- CDC14B (cell division cycle 14B)
- CPNE6 (copine 6)
- DEPDC5 (DEP domain containing 5, GATOR1 subcomplex subunit)
- DHRS2 (dehydrogenase/reductase 2)
- DICER1 (dicer 1, ribonuclease III)
- DOCK6 (dedicator of cytokinesis 6)
- DPP6 (dipeptidyl peptidase like 6)
- DRD1 (dopamine receptor D1)
- DSN1 (DSN1 component of MIS12 kinetochore complex)
- EED (embryonic ectoderm development)
- ENPP1 (ectonucleotide pyrophosphatase/phosphodiesterase 1)
- FGFR2 (fibroblast growth factor receptor 2)
- FKBP4 (FKBP prolyl isomerase 4)
- GATA3 (GATA binding protein 3)
- GOLT1B (golgi transport 1B)
- HELLS (helicase, lymphoid specific)
- HELZ (helicase with zinc finger)
- KLRC3 (killer cell lectin like receptor C3)
- LPGAT1 (lysophosphatidylglycerol acyltransferase 1)
- MELK (maternal embryonic leucine zipper kinase)
- MMP1 (matrix metallopeptidase 1)
- MTCL1 (microtubule crosslinking factor 1)
- NTRK2 (neurotrophic receptor tyrosine kinase 2)
- PSORS1C2 (psoriasis susceptibility 1 candidate 2)
- RAB11FIP2 (RAB11 family interacting protein 2)
- TRIB1 (tribbles pseudokinase 1)
- TUBB6 (tubulin beta 6 class V)
